Gene set: GLE1
Species: Homo sapiens
Database: Harmonizome dataset CM4AI KOLF21J CRISPRi Gene Perturbation Atlas
Description: GLE1 RNA export mediator. This gene encodes a predicted 75-kDa polypeptide with high sequence and structure homology to yeast Gle1p, which is nuclear protein with a leucine-rich nuclear export sequence essential for poly(A)+RNA export. Inhibition of human GLE1L by microinjection of antibodies against GLE1L in HeLa cells resulted in inhibition of poly(A)+RNA export. Immunoflourescence studies show that GLE1L is localized at the nuclear pore complexes. This localization suggests that GLE1L may act at a terminal step in the export of mature RNA messages to the cytoplasm. Two alternatively spliced transcript variants encoding different isoforms have been found for this gene. [provided by RefSeq, Jul 2008] (NCBI Entrez Gene Database, 2733)
Set type: gene perturbation
Association: gene-gene perturbation associations by differential expression of gene A following perturbation of gene B
Measurement: gene expression by RNA-seq

Increased expression (43):
- UPP1 (uridine phosphorylase 1)
- MMP9 (matrix metallopeptidase 9)
- PTP4A3 (protein tyrosine phosphatase 4A3)
- CTU1 (cytosolic thiouridylase subunit 1)
- SRSF10 (serine and arginine rich splicing factor 10)
- ASRGL1 (asparaginase and isoaspartyl peptidase 1)
- ZNF865 (zinc finger protein 865)
- STEAP1 (STEAP family member 1)
- ATP2A3 (ATPase sarcoplasmic/endoplasmic reticulum Ca2+ transporting 3)
- ZBTB38 (zinc finger and BTB domain containing 38)
- KPTN (kaptin, actin binding protein)
- PDLIM3 (PDZ and LIM domain 3)
- THAP8 (THAP domain containing 8)
- NOSTRIN (nitric oxide synthase trafficking)
- CYP2A13 (cytochrome P450 family 2 subfamily A member 13)
- METTL1 (methyltransferase 1, tRNA methylguanosine)
- C5 (complement C5)
- UBXN8 (UBX domain protein 8)
- CYP11A1 (cytochrome P450 family 11 subfamily A member 1)
- PLCB2 (phospholipase C beta 2)
- KLC2 (kinesin light chain 2)
- PRR3 (proline rich 3)
- SLC10A4 (solute carrier family 10 member 4)
- MEIS3 (Meis homeobox 3)
- FTL (ferritin light chain)
- NFKBIZ (NFKB inhibitor zeta)
- SWSAP1 (SWIM-type zinc finger 7 associated protein 1)
- SV2B (synaptic vesicle glycoprotein 2B)
- SMAD6 (SMAD family member 6)
- SLC25A53 (solute carrier family 25 member 53)
- DCAF12L1 (DDB1 and CUL4 associated factor 12 like 1)
- PLEKHH3 (pleckstrin homology, MyTH4 and FERM domain containing H3)
- TOR2A (torsin family 2 member A)
- CCR10 (C-C motif chemokine receptor 10)
- ZNF114 (zinc finger protein 114)
- KAT2B (lysine acetyltransferase 2B)
- MYOZ1 (myozenin 1)
- FRMPD4 (FERM and PDZ domain containing 4)
- KCNV2 (potassium voltage-gated channel modifier subfamily V member 2)
- BRK1 (BRICK1 subunit of SCAR/WAVE actin nucleating complex)
- KLHL9 (kelch like family member 9)
- API5 (apoptosis inhibitor 5)
- PLCD1 (phospholipase C delta 1)

Decreased expression (46):
SYF2, STON2, PUS3, MTMR2, GRM8, GMEB1, SDC1, VPS4A, MADD, TCTN3, PRKCH, COA7, TSPYL5, TRAK1, ZNF275, VCP, SEC14L2, ATL3, DENND1B, HMCN1, PGAM5, NADK, TRMT61B, TMLHE, PIK3CA,
GPM6B, ZDHHC9, ASPSCR1, TTF1, OSBPL11, KANSL2, INTS4, CHMP1B, ATL2, ITSN2, XRCC3, STMN3, L3MBTL3, CYB5D1, SHPRH, ETS2, SRSF6, XPNPEP1, ADPRS, GTF3C5, TRAPPC9
